Gene set: CPC013 MCF7 6H-s1093-10.0
Species: Homo sapiens
Database: Enrichr library LINCS L1000 Chem Pert
Set type: genes differentially expressed after treatment with a drug or compound
Resource: https://clue.io/

Up-regulated or higher (28):
ADH5 ARID5B ATXN2L CDC42EP4 CEP76 CLN8 COL4A3 COMMD8 CPD DR1 FSD1 HIF1A ID3 KCNF1 NPEPL1 NQO2 PLCE1 PLXDC1 REEP4 RFX1 RGS5 RPA1 RREB1 RRP1B SPINK2
SRC TLE6 TM4SF1

Down-regulated or lower (13):
- ASGR2 (asialoglycoprotein receptor 2)
- ATXN2L (ataxin 2 like)
- CDC6 (cell division cycle 6)
- CLINT1 (clathrin interactor 1)
- DENND3 (DENN domain containing 3)
- DRD1 (dopamine receptor D1)
- MELK (maternal embryonic leucine zipper kinase)
- OXA1L (OXA1L mitochondrial inner membrane insertase)
- SATB1 (SATB homeobox 1)
- SIRAL2 (SIR2 antiphage like 2)
- TMEM267 (transmembrane protein 267)
- ZSCAN18 (zinc finger and SCAN domain containing 18)
- ZSCAN2 (zinc finger and SCAN domain containing 2)
